Organism: Homo sapiens
Source: Harmonizome dataset LINCS L1000 CMAP Signatures of Differentially Expressed Genes for Small Molecules
Set type: small molecule perturbation
Association: gene-small molecule associations by differential expression of gene following small molecule perturbation
Measurement: gene expression by L1000 assay

Increased expression (54):
UBE2J1, IRAG2, ST6GALNAC5, CLCA1, RAPGEF5, S100A8, HLA-DRA, TPD52, DNAJC12, HSPA6, LAMP3, CD99, SLC7A11, C1QB, SCD, CLC, HMOX1, MTHFD2, SH3BGRL, MARS1, ZNF117, BID, HOXD1, SEL1L3, VTCN1,
AEBP1, CP, HSPA1A, F11R, HLA-DQA1, BLNK, VAMP1, HLA-DQB1, ALOX5, PTPRO, WARS1, SERINC5, PRKAR2B, CDC50B, DEPP1, MAN1A1, LIMCH1, CHI3L1, FTH1, PCSK1, SULF1, 1060P11.3, REEP5, EFHD1, TPD52L1,
ALOX5AP, PEA15, GLUL, IGHD

Decreased expression (51):
VOPP1, CYTH1, BDH1, PRR7, BEX1, LBR, PDLIM2, RPL38, RBP1, RBPMS, CYTL1, EPN2, STK17A, CSRP2, MAP4K4, FBLN1, SLC1A1, ATP6V0E1, PRSS23, SLIRP, BST2, PSIP1, DEFB1, PAN2, ARL4A,
IQGAP2, NFIB, ALCAM, AOPEP, NAP1L3, ASAH1, LGALS3BP, TSPAN3, SCML1, ZCCHC24, PLCB4, PNMA2, APOLD1, ANK3, IGFBP4, TNFRSF12A, SMS, PLAC8, IFI6, PHLDA1, TXNIP, SMAD3, RPS11, BTBD3, HSPB8,
TNC

Gene list: BRD-A13807286_S1071_HA1E_6.0_h_10.0_um
